Gene set: CTNNB1
Species: Homo sapiens
Database: Harmonizome dataset CM4AI KOLF21J CRISPRi Gene Perturbation Atlas
Description: catenin (cadherin-associated protein), beta 1, 88kDa. The protein encoded by this gene is part of a complex of proteins that constitute adherens junctions (AJs). AJs are necessary for the creation and maintenance of epithelial cell layers by regulating cell growth and adhesion between cells. The encoded protein also anchors the actin cytoskeleton and may be responsible for transmitting the contact inhibition signal that causes cells to stop dividing once the epithelial sheet is complete. Finally, this protein binds to the product of the APC gene, which is mutated in adenomatous polyposis of the colon. Mutations in this gene are a cause of colorectal cancer (CRC), pilomatrixoma (PTR), medulloblastoma (MDB), and ovarian cancer. Three transcript variants encoding the same protein have been found for this gene.[provided by RefSeq, Oct 2009] (NCBI Entrez Gene Database, 1499)
Set type: gene perturbation
Association: gene-gene perturbation associations by differential expression of gene A following perturbation of gene B
Measurement: gene expression by RNA-seq

Increased expression (234):
IZUMO3, ADAMTSL5, NLRP10, MROH2B, KHDC3L, TMEM82, MLNR, GNRHR, IL2RG, ATOH8, ATOH1, GIMAP1, PLXNB3, SERPINA11, GNLY, IL22RA2, SPINK4, PRICKLE4, ZNF662, TCHH, SKOR2, RSPO1, NUGGC, VCX, CRYAA,
CACNG3, MROH2A, AOC1, ANGPTL6, KCTD7, SDSL, TGM1, TEX35, SLC51B, CACNA2D4, IRX1, SESN2, STK31, MYL4, THEMIS, SLC10A5, RNASE6, GFAP, RBP4, WFDC11, CD22, PITX3, CHAD, OR9H1, ABCC11,
TMEM40, OR2F2, ABCA9, PARVG, KL, PRDM7, SAA2, CELA2A, CCR7, MYZAP, FMO2, SPMIP10, EXOC1L, FAM240A, NOTCH2NLB, PRRT1B, CBLIF, PHF24, CES4A, MYO5B, VGLL2, LECT2, C1QL3, ELAVL4, ACTRT1,
FRMD7, FPR3, SYCP2, GJA3, FOXQ1, ENPP6, EQTN, VTN, LOC124906892, PCDHA6, TBX3, GZMA, CYP3A7, UROC1, CD79A, OR8D1, PIK3CD, CLDN9, ARL5C, PRB4, CPXCR1, TMEM86B, SLC14A1, WFDC5, GCNT3,
SLC6A12, CDH19, CLEC4C, FIBIN, TTC9C, C2CD4D, WNT7B, OR52N2, KLF1, OR56A1, RGCC, CALM2, CERKL, OR52N4, RSPH10B2, AQP8, CRYBB2, OR52N5, WNT7A, AGXT2, LYPD5, SEL1L2, TMPPE, MYADML2, EFCAB11,
C11orf42, PCDHAC2, IL27, LRRN4, CD28, SOSTDC1, MUC19, LRRK2, C8orf89, COL6A5, TEX12, PRR30, CTXN2, NR5A1, LYZ, TEX26, ABHD1, DYTN, SMIM22, KCNC2, SLITRK1, PHOX2A, SLITRK6, ZMYND12, NPAS4,
IL12B, SHOX, SCN3A, EPX, CCL27, CYP2D6, CALML6, LST1, POTEF, MORC1, KCNK9, AKR1B10, BAG2, EREG, RHAG, VTCN1, RGS11, FUT6, EBF2, GP1BB, PATE2, GTF2F2, NPIPB11, ZSCAN22, FMO1,
PPP2R5E, IDNK, CRPPA, NCOA1, TMEM35B, PTGIS, SV2B, TIMMDC1, TMEM132D, P2RX2, NFIA, PGA5, RALGPS1, TOGARAM2, RBM44, KANK3, TKFC, YPEL5, DNAJB14, IZUMO4, TCEAL7, KIAA1755, CMC4, QTRT2, ERG28,
TIMP4, SLIT1, IST1, BLOC1S1, RALGPS2, SYT9, PRR15, SOX2, CD300LF, PSMA6, NUDT6, PDK3, ST8SIA1, SDR39U1, MXI1, LPCAT4, PRDX2, WDR72, TAF5L, ANLN, TM6SF1, RNPEP, SIK3, RHOT1, TPD52L1,
GYPC, SFRP1, RHOB, ASF1A, CFL1, KPNA1, RXFP1, BBX, PWP2

Decreased expression (126):
- SFTPD (surfactant protein D)
- LDHC (lactate dehydrogenase C)
- PLXNA3 (plexin A3)
- PDIA2 (protein disulfide isomerase family A member 2)
- SGCG (sarcoglycan gamma)
- SPINK1 (serine peptidase inhibitor Kazal type 1)
- ALOX15 (arachidonate 15-lipoxygenase)
- SNAI3 (snail family transcriptional repressor 3)
- ZBTB16 (zinc finger and BTB domain containing 16)
- PSTPIP1 (proline-serine-threonine phosphatase interacting protein 1)
- CD79B (CD79b molecule)
- RNF212B (ring finger protein 212B)
- FAM186B (family with sequence similarity 186 member B)
- CLCNKA (chloride voltage-gated channel Ka)
- ZNF879 (zinc finger protein 879)
- SPHK1 (sphingosine kinase 1)
- GRIN2C (glutamate ionotropic receptor NMDA type subunit 2C)
- IRS1 (insulin receptor substrate 1)
- CA1 (carbonic anhydrase 1)
- C2orf80 (chromosome 2 open reading frame 80)
- NAGS (N-acetylglutamate synthase)
- SLCO1B1 (solute carrier organic anion transporter family member 1B1)
- FAM90A1 (family with sequence similarity 90 member A1)
- BHLHE40 (basic helix-loop-helix family member e40)
- YY2 (YY2 transcription factor)
- DCDC2 (doublecortin domain containing 2)
- STOML1 (stomatin like 1)
- B3GNT8 (UDP-GlcNAc:betaGal beta-1,3-N-acetylglucosaminyltransferase 8)
- SLC37A2 (solute carrier family 37 member 2)
- BCAT1 (branched chain amino acid transaminase 1)
- C6orf118 (chromosome 6 open reading frame 118)
- DRP2 (dystrophin related protein 2)
- C17orf114 (chromosome 17 open reading frame 114)
- SIAH3 (siah E3 ubiquitin protein ligase family member 3)
- PNMA8B (PNMA family member 8B)
- ODAD1 (outer dynein arm docking complex subunit 1)
- SPEF2 (sperm flagellar and cilia associated 2)
- CCN3 (cellular communication network factor 3)
- ITGB7 (integrin subunit beta 7)
- LSMEM1 (leucine rich single-pass membrane protein 1)
- H2BC17 (H2B clustered histone 17)
- TEX46 (testis expressed 46)
- SLC38A8 (solute carrier family 38 member 8)
- KLHL10 (kelch like family member 10)
- CCDC196 (coiled-coil domain containing 196)
- TRPC7 (transient receptor potential cation channel subfamily C member 7)
- HSD17B2 (hydroxysteroid 17-beta dehydrogenase 2)
- KCNF1 (potassium voltage-gated channel modifier subfamily F member 1)
- GDF6 (growth differentiation factor 6)
- ASIC4 (acid sensing ion channel subunit family member 4)
- PCDHGB2 (protocadherin gamma subfamily B, 2)
- PDCL2 (phosducin like 2)
- CCDC152 (coiled-coil domain containing 152)
- MROH5 (maestro heat like repeat family member 5 (gene/pseudogene))
- TSPAN8 (tetraspanin 8)
- C2CD4B (C2 calcium dependent domain containing 4B)
- GPR12 (G protein-coupled receptor 12)
- GIPR (gastric inhibitory polypeptide receptor)
- KRT86 (keratin 86)
- CALHM3 (calcium homeostasis modulator 3)
- MINDY4B (MINDY family member 4B)
- ZSCAN31 (zinc finger and SCAN domain containing 31)
- TTLL4 (tubulin tyrosine ligase like 4)
- ABCC6 (ATP binding cassette subfamily C member 6)
- SPDYE17 (speedy/RINGO cell cycle regulator family member E17)
- IQUB (IQ motif and ubiquitin domain containing)
- RBP5 (retinol binding protein 5)
- EIF2AK2 (eukaryotic translation initiation factor 2 alpha kinase 2)
- SLC35D2 (solute carrier family 35 member D2)
- NR4A1 (nuclear receptor subfamily 4 group A member 1)
- EIF6 (eukaryotic translation initiation factor 6)
- TTC39B (tetratricopeptide repeat domain 39B)
- JDP2 (Jun dimerization protein 2)
- NDUFS4 (NADH:ubiquinone oxidoreductase subunit S4)
- SASS6 (SAS-6 centriolar assembly protein)
- EHD3 (EH domain containing 3)
- ZNF33A (zinc finger protein 33A)
- COG5 (component of oligomeric golgi complex 5)
- ZNF496 (zinc finger protein 496)
- AK8 (adenylate kinase 8)
- SLMAP (sarcolemma associated protein)
- OBSCN (obscurin, cytoskeletal calmodulin and titin-interacting RhoGEF)
- ATF7 (activating transcription factor 7)
- ULK3 (unc-51 like kinase 3)
- RAD54B (RAD54 homolog B)
- KAT6A (lysine acetyltransferase 6A)
- CEMIP2 (cell migration inducing hyaluronidase 2)
- SLC20A2 (solute carrier family 20 member 2)
- BTF3 (basic transcription factor 3)
- TTC19 (tetratricopeptide repeat domain 19)
- TRIM59 (tripartite motif containing 59)
- EIF2B2 (eukaryotic translation initiation factor 2B subunit beta)
- GPX3 (glutathione peroxidase 3)
- GLT8D2 (glycosyltransferase 8 domain containing 2)
- ZNF470 (zinc finger protein 470)
- DLEC1 (DLEC1 cilia and flagella associated protein)
- CDNF (cerebral dopamine neurotrophic factor)
- PLAUR (plasminogen activator, urokinase receptor)
- SHROOM1 (shroom family member 1)
- TMEM37 (transmembrane protein 37)
- CST6 (cystatin E/M)
- ZNF696 (zinc finger protein 696)
- F10 (coagulation factor X)
- CYTIP (cytohesin 1 interacting protein)
- TMEM175 (transmembrane protein 175)
- CRTAC1 (cartilage acidic protein 1)
- YTHDF3 (YTH N6-methyladenosine RNA binding protein F3)
- JUNB (JunB proto-oncogene, AP-1 transcription factor subunit)
- ZNF638 (zinc finger protein 638)
- DEAF1 (DEAF1 transcription factor)
- DYRK3 (dual specificity tyrosine phosphorylation regulated kinase 3)
- PAXBP1 (PAX3 and PAX7 binding protein 1)
- LAGE3 (L antigen family member 3)
- GDI2 (GDP dissociation inhibitor 2)
- CTR9 (CTR9 component of Paf1/RNA polymerase II complex)
- KCTD5 (potassium channel tetramerization domain containing 5)
- NUP42 (nucleoporin 42)
- TTLL1 (TTL family tubulin polyglutamylase complex subunit L1)
- SPC24 (SPC24 component of NDC80 kinetochore complex)
- MAP3K3 (mitogen-activated protein kinase kinase kinase 3)
- SLC67A2 (solute carrier family 67 member 2)
- H4C5 (H4 clustered histone 5)
- CDK5RAP2 (CDK5 regulatory subunit associated protein 2)
- AKR1C1 (aldo-keto reductase family 1 member C1)
- ARRDC4 (arrestin domain containing 4)
- IL10RB (interleukin 10 receptor subunit beta)
